Organism: Homo sapiens
Source: Harmonizome dataset Tahoe Therapeutics Tahoe 100M Perturbation Atlas
Set type: drug perturbation
Association: gene-drug perturbation associations by differential expression of gene following drug perturbation
Measurement: gene expression by RNA-seq

Increased expression (100):
- FLNB (filamin B)
- TRIO (trio Rho guanine nucleotide exchange factor)
- B2M (beta-2-microglobulin)
- PTMA (prothymosin alpha)
- SLC35F3 (solute carrier family 35 member F3)
- MEF2A (myocyte enhancer factor 2A)
- PODXL (podocalyxin like)
- BHLHE40 (basic helix-loop-helix family member e40)
- KCNMA1 (potassium calcium-activated channel subfamily M alpha 1)
- KRT17 (keratin 17)
- OGA (O-GlcNAcase)
- AHNAK (AHNAK nucleoprotein)
- EZR (ezrin)
- PDE4D (phosphodiesterase 4D)
- SERPINE1 (serpin family E member 1)
- PHLDB2 (pleckstrin homology like domain family B member 2)
- IL1RAPL1 (interleukin 1 receptor accessory protein like 1)
- GPRC5A (G protein-coupled receptor class C group 5 member A)
- NAB1 (NGFI-A binding protein 1)
- EEF1A1 (eukaryotic translation elongation factor 1 alpha 1)
- ITGA6 (integrin subunit alpha 6)
- EFHD2 (EF-hand domain family member D2)
- VCL (vinculin)
- NCOR2 (nuclear receptor corepressor 2)
- PRELID2 (PRELI domain containing 2)
- PPP1R15A (protein phosphatase 1 regulatory subunit 15A)
- ZC3HAV1 (zinc finger CCCH-type containing, antiviral 1)
- SH3PXD2A (SH3 and PX domains 2A)
- VIM (vimentin)
- RPL35A (ribosomal protein L35a)
- SLC6A6 (solute carrier family 6 member 6)
- IFITM1 (interferon induced transmembrane protein 1)
- RPS19 (ribosomal protein S19)
- ESYT2 (extended synaptotagmin 2)
- YBX1 (Y-box binding protein 1)
- SLK (STE20 like kinase)
- ADAM10 (ADAM metallopeptidase domain 10)
- CALR (calreticulin)
- GRB10 (growth factor receptor bound protein 10)
- AKAP13 (A-kinase anchoring protein 13)
- TNIP1 (TNFAIP3 interacting protein 1)
- PSD3 (pleckstrin and Sec7 domain containing 3)
- HIVEP3 (HIVEP zinc finger 3)
- FHIP1A (FHF complex subunit HOOK interacting protein 1A)
- B4GALT5 (beta-1,4-galactosyltransferase 5)
- DST (dystonin)
- YWHAE (tyrosine 3-monooxygenase/tryptophan 5-monooxygenase activation protein epsilon)
- DSPP (dentin sialophosphoprotein)
- ISG15 (ISG15 ubiquitin like modifier)
- LIMA1 (LIM domain and actin binding 1)
- RPS8 (ribosomal protein S8)
- SDC4 (syndecan 4)
- PDK3 (pyruvate dehydrogenase kinase 3)
- HERC3 (HECT and RLD domain containing E3 ubiquitin protein ligase 3)
- BLCAP (BLCAP apoptosis inducing factor)
- MYH9 (myosin heavy chain 9)
- AKAP12 (A-kinase anchoring protein 12)
- PABPC1 (poly(A) binding protein cytoplasmic 1)
- BNIP3L (BCL2 interacting protein 3 like)
- IFI44 (interferon induced protein 44)
- TPM3 (tropomyosin 3)
- MEGF6 (multiple EGF like domains 6)
- IFI6 (interferon alpha inducible protein 6)
- FNIP1 (folliculin interacting protein 1)
- KMT2C (lysine methyltransferase 2C)
- CD99 (CD99 molecule (Xg blood group))
- MDM2 (MDM2 proto-oncogene)
- EEF1G (eukaryotic translation elongation factor 1 gamma)
- ATP1B1 (ATPase Na+/K+ transporting subunit beta 1)
- RPL37A (ribosomal protein L37a)
- TSC22D1 (TSC22 domain family member 1)
- DOCK5 (dedicator of cytokinesis 5)
- EIF4B (eukaryotic translation initiation factor 4B)
- MT2A (metallothionein 2A)
- ARRDC3 (arrestin domain containing 3)
- DCBLD2 (discoidin, CUB and LCCL domain containing 2)
- FAM13A (family with sequence similarity 13 member A)
- SOD2 (superoxide dismutase 2)
- IFIT1 (interferon induced protein with tetratricopeptide repeats 1)
- HLA-A (major histocompatibility complex, class I, A)
- FNBP1L (formin binding protein 1 like)
- WSB1 (WD repeat and SOCS box containing 1)
- RIGI (RNA sensor RIG-I)
- CAMK2D (calcium/calmodulin dependent protein kinase II delta)
- MYO10 (myosin X)
- NFE2L1 (NFE2 like bZIP transcription factor 1)
- RPS6 (ribosomal protein S6)
- MAML2 (mastermind like transcriptional coactivator 2)
- TPT1 (tumor protein, translationally-controlled 1)
- RPLP2 (ribosomal protein lateral stalk subunit P2)
- SERPINE2 (serpin family E member 2)
- NDUFA1 (NADH:ubiquinone oxidoreductase subunit A1)
- SPATS2 (spermatogenesis associated serine rich 2)
- RASAL2 (RAS protein activator like 2)
- LGR4 (leucine rich repeat containing G protein-coupled receptor 4)
- TMED9 (transmembrane p24 trafficking protein 9)
- PDIA6 (protein disulfide isomerase family A member 6)
- EHF (ETS homologous factor)
- ATP1A4 (ATPase Na+/K+ transporting subunit alpha 4)
- RICTOR (RPTOR independent companion of MTOR complex 2)

Decreased expression (100):
- CD55 (CD55 molecule (Cromer blood group))
- MYOF (myoferlin)
- LOC112694756 (uncharaterized LOC112694756)
- IGF2 (insulin like growth factor 2)
- MTSS1 (MTSS I-BAR domain containing 1)
- GAPDH (glyceraldehyde-3-phosphate dehydrogenase)
- OSMR (oncostatin M receptor)
- MBNL1 (muscleblind like splicing regulator 1)
- CAV1 (caveolin 1)
- GNB1 (G protein subunit beta 1)
- RPS2 (ribosomal protein S2)
- HSPA5 (heat shock protein family A (Hsp70) member 5)
- CANX (calnexin)
- POTEF (POTE ankyrin domain family member F)
- FOXP1 (forkhead box P1)
- DSTN (destrin, actin depolymerizing factor)
- CD44 (CD44 molecule (IN blood group))
- STC1 (stanniocalcin 1)
- SMAD3 (SMAD family member 3)
- ITGA2 (integrin subunit alpha 2)
- IARS1 (isoleucyl-tRNA synthetase 1)
- STAU1 (staufen double-stranded RNA binding protein 1)
- EIF4G2 (eukaryotic translation initiation factor 4 gamma 2)
- PTK2 (protein tyrosine kinase 2)
- ARF1 (ARF GTPase 1)
- NAMPT (nicotinamide phosphoribosyltransferase)
- LAMA5 (laminin subunit alpha 5)
- LMO7 (LIM domain 7)
- UBE2V1 (ubiquitin conjugating enzyme E2 V1)
- KMT2E (lysine methyltransferase 2E (inactive))
- RAI14 (retinoic acid induced 14)
- KTN1 (kinectin 1)
- RIN2 (Ras and Rab interactor 2)
- CDK6 (cyclin dependent kinase 6)
- ARFGEF2 (ARF guanine nucleotide exchange factor 2)
- TAF1D (TATA-box binding protein associated factor, RNA polymerase I subunit D)
- CBFA2T2 (CBFA2/RUNX1 partner transcriptional co-repressor 2)
- COG5 (component of oligomeric golgi complex 5)
- RBM39 (RNA binding motif protein 39)
- CDC42 (cell division cycle 42)
- RPS24 (ribosomal protein S24)
- ANKRD28 (ankyrin repeat domain 28)
- NIPBL (NIPBL cohesin loading factor)
- FN1 (fibronectin 1)
- HSPG2 (heparan sulfate proteoglycan 2)
- LMAN1 (lectin, mannose binding 1)
- CLTC (clathrin heavy chain)
- CDK13 (cyclin dependent kinase 13)
- ERC2 (ELKS/RAB6-interacting/CAST family member 2)
- NDE1 (nudE neurodevelopment protein 1)
- IRF2BP2 (interferon regulatory factor 2 binding protein 2)
- SULF2 (sulfatase 2)
- TOP1 (DNA topoisomerase I)
- G3BP1 (G3BP stress granule assembly factor 1)
- TXNRD1 (thioredoxin reductase 1)
- ANKRD17 (ankyrin repeat domain 17)
- LDHA (lactate dehydrogenase A)
- HSP90AA1 (heat shock protein 90 alpha family class A member 1)
- HM13 (histocompatibility minor 13)
- ARL6IP1 (ARL6 interacting reticulophagy regulator 1)
- CTNND1 (catenin delta 1)
- TRAM1 (translocation associated membrane protein 1)
- CLINT1 (clathrin interactor 1)
- TKT (transketolase)
- NUCKS1 (nuclear casein kinase and cyclin dependent kinase substrate 1)
- MORF4L2 (mortality factor 4 like 2)
- ALDH1A3 (aldehyde dehydrogenase 1 family member A3)
- MBNL2 (muscleblind like splicing regulator 2)
- RAB22A (RAB22A, member RAS oncogene family)
- KCTD12 (potassium channel tetramerization domain containing 12)
- ANKHD1 (ankyrin repeat and KH domain containing 1)
- NUP58 (nucleoporin 58)
- NAP1L1 (nucleosome assembly protein 1 like 1)
- MUC5AC (mucin 5AC, oligomeric mucus/gel-forming)
- CAPN2 (calpain 2)
- HP1BP3 (heterochromatin protein 1 binding protein 3)
- RAB7A (RAB7A, member RAS oncogene family)
- HMGA1 (high mobility group AT-hook 1)
- PNRC1 (proline rich nuclear receptor coactivator 1)
- RSRP1 (arginine and serine rich protein 1)
- IPO7 (importin 7)
- MATR3 (matrin 3)
- ADNP (activity dependent neuroprotector homeobox)
- ITCH (itchy E3 ubiquitin protein ligase)
- ARHGAP29 (Rho GTPase activating protein 29)
- DOCK9 (dedicator of cytokinesis 9)
- HLA-E (major histocompatibility complex, class I, E)
- NFAT5 (nuclear factor of activated T cells 5)
- VDAC1 (voltage dependent anion channel 1)
- BZW2 (basic leucine zipper and W2 domains 2)
- ABL2 (ABL proto-oncogene 2, non-receptor tyrosine kinase)
- ARID4B (AT-rich interaction domain 4B)
- PIBF1 (progesterone immunomodulatory binding factor 1)
- RPL39 (ribosomal protein L39)
- TMSB4X (thymosin beta 4 X-linked)
- CNOT1 (CCR4-NOT transcription complex subunit 1)
- CUL4B (cullin 4B)
- NTSR1 (neurotensin receptor 1)
- TARS1 (threonyl-tRNA synthetase 1)
- CKAP2 (cytoskeleton associated protein 2)

Gene list: Daidzin_Hs 766T
Daidzin perturbation in Hs 766T cell line (Tahoe Therapeutics)
